Organism: Homo sapiens
Source: Enrichr library LINCS L1000 Chem Pert Consensus Sigs
Set type: genes differentially expressed after treatment with a drug or compound
Resource: https://maayanlab.cloud/sigcom-lincs/#/Download

Up-regulated or higher (247):
IL7R, ZBTB18, PPARGC1A, SLC25A46, DIO1, TMEM41B, THBS2, RNF128, NPC2, NPEPL1, CCNC, RRAGD, FAM107A, MXI1, UCHL1, CYCS, CCL20, DDIT3, CST1, ASCL1, GSTO1, GJA1, PPP1R3C, ACLY, GLUL,
LMAN1, CD9, TIMP3, CPA3, ELOVL6, MINDY1, ZNF395, CDH1, AKR1C2, ATP11B, NMRK1, IDI1, HMOX1, MOCOS, PITPNC1, ACO1, RDH11, SEC24D, BHLHE41, LYPLA1, FXYD3, RRS1, NUCB2, DBI, HTRA1,
CALB1, PGD, ECM1, HSD11B1, MTMR4, P4HA1, ELOVL5, TSC22D3, VWA5A, SLC31A1, EBP, LTF, PIP, ACP5, TMEM135, FABP4, MANSC1, GRN, PDGFRL, ACP6, CLC, MMD, SNX7, CANX, GPX2,
WFDC2, IGBP1, TF, RAB13, HMGCS1, PPBP, FADS1, ERG28, PLA2G4A, TWF2, SQSTM1, AGA, FADS2, QPRT, CD200, RTN2, ACSL1, RWDD2A, AZGP1, HEXB, CYB5A, SREBF2, PGM3, PDIA3, SC5D,
ACACA, TCEAL9, LYZ, MEIS2, ERP44, LY96, NSDHL, NANS, TSPAN8, HSD17B7, ORAI3, HSPA5, VAT1, ME1, PHYH, SREBF1, AACS, CRELD2, HSDL2, FAM117A, MPO, SLC7A8, CYP51A1, ETNPPL, CDKN1A,
PRG2, SHOC2, FASN, SLC1A1, TRAM1, SESN1, PIK3IP1, IDH1, WIPI1, PIR, FHL1, ZNF91, UGT2B4, CTSZ, ADGRL2, MVD, FDPS, SMCO4, MSMO1, CD59, ACAT2, GNG11, SPARC, PNPLA3, SPRY2,
ALG5, ITM2A, BHLHE40, STEAP1, GSTT1, TPBG, TBC1D4, TRAPPC3, PRDX2, FTH1, HLA-DRA, MYB, PCK2, ATP6V0B, MMP12, CETN2, SCD, SLC29A2, SAP30, CHAC1, ID4, MOSPD1, PLVAP, KDELR3, MAGED1,
CD74, ACOX2, GLRX, TXNDC9, DDIT4, CYB561, TMED2, JADE2, HILPDA, BEX1, PLIN2, FDFT1, MANF, TMED10, SSR1, MYLK, PRUNE2, TMEM97, LIPG, NEBL, ACSM3, DHCR7, XBP1, EGLN3, LSS,
TM7SF2, PIPOX, CD52, TCEAL2, FGFBP1, JCHAIN, ACSL3, PYCARD, DHCR24, ABHD4, ARL6IP5, GNPDA1, LIPA, ALDOC, PPM1H, RAP2A, HMGCR, TKT, NEU1, GGH, AKR1C1, ANO10, SDCBP, PCOLCE2, PDCD4,
DAD1, RAB33A, ARF4, SLC2A6, DNAJB9, WFS1, G6PD, MYH11, PHGDH, SORD, ALOX5, AKR1C3, MME, METRN, LDLR, NTRK2, LPIN1, PCTP, INSIG1, SH3BGRL, PKIA, SQLE

Down-regulated or lower (247):
ESF1, MET, TGFBI, TAF4, BZW2, KIF18B, UBE2S, ZNF83, NOTCH2NLA, CDC37, HNRNPAB, ACTN4, GABRP, YKT6, C2CD5, MAST2, TNC, KIF14, KRT16, EMX2, MED13L, CSK, NOP56, SRRM2, CLTB,
TASOR2, RELB, CLDN1, ADCY9, VAMP1, EPHA4, PARP12, AKT1, FUBP1, PAXBP1, TSPAN13, NXN, KHDC4, MYCBP, EIF5A, CCNL2, PIN1, EPHA3, CAD, CCNB2, AIM2, SON, OTUD3, TP53I3, SLC38A1,
LARP1, CRIP1, CDC20, NUAK1, CD37, PTCH1, PNN, LIG1, CUX1, KDM7A, MAML1, PTPN13, RAP1GAP2, EHBP1, MTA1, ASPM, SELENOW, PRC1, DNAJA3, SERTAD2, KIF20A, ADAM28, TARBP1, DLC1, CIRBP,
EIF4G1, BTBD3, DLGAP5, MRPL12, NEDD9, ID1, HERC1, MEOX2, CCL2, PPIG, CD40, AKAP9, LPP, IDO1, EIF3B, IDH3B, GRWD1, GNAS, EPB41L2, ANK3, HELZ, SLC35A3, SIK1, PFN1, RND3,
PWP2, PTBP1, TRIM28, HOXC10, BMP4, PRPF31, SERPINH1, UBE3B, COL9A2, PDZD2, MX2, SEMA3C, RBKS, CDC25B, P4HTM, DUSP2, NUTF2, CA2, WDR1, RARRES1, PAFAH1B1, ZBTB20, SLPI, PDGFRA, LAMB1,
CIT, CHST15, CASP10, CELF1, HERC5, ANKRD36, TACC3, TBCB, ANP32B, PSMF1, ADRB2, NFKBIA, UBA1, NR4A2, SLC27A3, ANXA3, IFT57, HLA-DQA1, RBM6, GBP1, TROAP, EIF5B, PAQR6, ARHGAP44, MALL,
ZNF518A, TBC1D9B, SCAF4, BTG3, DMTF1, KRT6A, ODC1, MCM3AP, PLBD1, CLK4, KRT17, PILRB, LUM, CAST, HOXC6, CCL8, VRK2, DNAJC2, HMGN1, VPS16, EPCAM, COL4A5, SNRPB, FKBP4, FOXN3,
PLK1, GLS, STK10, KRT19, DDRGK1, SLC75A1, SLC2A1, GSDMB, ADAMTS3, U2SURP, TGM2, RAD23A, COL4A6, EFEMP1, KRT8, KRT7, MAGEB2, CP, SYCP2, ERBB2, CSGALNACT1, WWC3, LMO3, WDR41, F3,
PLK2, CLDN4, ACTB, AHNAK, EGR2, CXADR, SSBP2, HSPBP1, CARM1, SSBP3, NSFL1C, ANOS1, DAPK1, UPK1B, GTSE1, KEAP1, RPL10, SELENOP, CSAD, PRAME, TOP2A, KLF6, GRB7, CENPE, FOSB,
MIS18A, FGFR3, MED24, HSPA6, RUVBL2, CENPF, KLF5, NETO2, SRSF11, CCND2, FOSL2, ADGRG6, WDR7, SLC5A6, EZR, SPON1, PPP4R3A, ENC1, TSPAN5, NOTCH1, SNRNP200, TBL1X

Set: VU-0155069
